Organism: Homo sapiens
Source: Harmonizome dataset Tahoe Therapeutics Tahoe 100M Perturbation Atlas
Set type: drug perturbation
Association: gene-drug perturbation associations by differential expression of gene following drug perturbation
Measurement: gene expression by RNA-seq

Increased expression (100):
- IGF2 (insulin like growth factor 2)
- AKAP12 (A-kinase anchoring protein 12)
- PLAT (plasminogen activator, tissue type)
- GPC5 (glypican 5)
- DPH6 (diphthamine biosynthesis 6)
- SMURF2 (SMAD specific E3 ubiquitin protein ligase 2)
- PABPC1 (poly(A) binding protein cytoplasmic 1)
- KLF9 (KLF transcription factor 9)
- NFAT5 (nuclear factor of activated T cells 5)
- TRIO (trio Rho guanine nucleotide exchange factor)
- TOP1 (DNA topoisomerase I)
- GAPDH (glyceraldehyde-3-phosphate dehydrogenase)
- CTSB (cathepsin B)
- FNBP1 (formin binding protein 1)
- SBNO1 (strawberry notch homolog 1)
- HSP90AB1 (heat shock protein 90 alpha family class B member 1)
- ZFP36L1 (ZFP36 like 1 zinc finger CCCH-type)
- SLC25A37 (solute carrier family 25 member 37)
- HMGA2 (high mobility group AT-hook 2)
- PTMA (prothymosin alpha)
- UBA6 (ubiquitin like modifier activating enzyme 6)
- MYO6 (myosin VI)
- FAM13A (family with sequence similarity 13 member A)
- LPIN1 (lipin 1)
- RPL19 (ribosomal protein L19)
- TANC2 (tetratricopeptide repeat, ankyrin repeat and coiled-coil containing 2)
- TBC1D8 (TBC1 domain family member 8)
- BRWD1 (bromodomain and WD repeat domain containing 1)
- GDF15 (growth differentiation factor 15)
- GNG2 (G protein subunit gamma 2)
- SEC31A (SEC31 homolog A, COPII component)
- SEPTIN2 (septin 2)
- HERC4 (HECT and RLD domain containing E3 ubiquitin protein ligase 4)
- USP53 (ubiquitin specific peptidase 53)
- SMC5 (structural maintenance of chromosomes 5)
- VIM (vimentin)
- HSPD1 (heat shock protein family D (Hsp60) member 1)
- CNBP (CCHC-type zinc finger nucleic acid binding protein)
- FKBP5 (FKBP prolyl isomerase 5)
- SCG2 (secretogranin II)
- WDR43 (WD repeat domain 43)
- HMGA1 (high mobility group AT-hook 1)
- TNRC6B (trinucleotide repeat containing adaptor 6B)
- PAN3 (poly(A) specific ribonuclease subunit PAN3)
- GBE1 (1,4-alpha-glucan branching enzyme 1)
- EPAS1 (endothelial PAS domain protein 1)
- UBC (ubiquitin C)
- TOP2B (DNA topoisomerase II beta)
- IFI16 (interferon gamma inducible protein 16)
- RGS4 (regulator of G protein signaling 4)
- B2M (beta-2-microglobulin)
- RPL36 (ribosomal protein L36)
- RAB1A (RAB1A, member RAS oncogene family)
- ITGA2 (integrin subunit alpha 2)
- NT5E (5'-nucleotidase ecto)
- IARS1 (isoleucyl-tRNA synthetase 1)
- UGCG (UDP-glucose ceramide glucosyltransferase)
- ACSL3 (acyl-CoA synthetase long chain family member 3)
- MLXIP (MLX interacting protein)
- PRRC2C (proline rich coiled-coil 2C)
- EIF4A1 (eukaryotic translation initiation factor 4A1)
- PHIP (PHIP subunit of CUL4-Ring ligase complex)
- COL4A1 (collagen type IV alpha 1 chain)
- SERPINE1 (serpin family E member 1)
- TXNRD1 (thioredoxin reductase 1)
- NAP1L1 (nucleosome assembly protein 1 like 1)
- AHCTF1 (AT-hook containing transcription factor 1)
- PITPNB (phosphatidylinositol transfer protein beta)
- COPS2 (COP9 signalosome subunit 2)
- EIF5B (eukaryotic translation initiation factor 5B)
- GNL3 (G protein nucleolar 3)
- LAMC1 (laminin subunit gamma 1)
- RPLP0 (ribosomal protein lateral stalk subunit P0)
- SPIRE1 (spire type actin nucleation factor 1)
- HIP1 (huntingtin interacting protein 1)
- GGA2 (golgi associated, gamma adaptin ear containing, ARF binding protein 2)
- PITPNC1 (phosphatidylinositol transfer protein cytoplasmic 1)
- RO60 (Ro60, Y RNA binding protein)
- DHX15 (DEAH-box helicase 15)
- VDAC1 (voltage dependent anion channel 1)
- NPR2 (natriuretic peptide receptor 2)
- HMGCS1 (3-hydroxy-3-methylglutaryl-CoA synthase 1)
- PALM2AKAP2 (PALM2 and AKAP2 fusion)
- CALU (calumenin)
- MCL1 (MCL1 apoptosis regulator, BCL2 family member)
- RPL8 (ribosomal protein L8)
- MAP3K5 (mitogen-activated protein kinase kinase kinase 5)
- PA2G4 (proliferation-associated 2G4)
- SMG7 (SMG7 nonsense mediated mRNA decay factor)
- PRKRIP1 (PRKR interacting protein 1)
- ACTR2 (actin related protein 2)
- FXR1 (FMR1 autosomal homolog 1)
- YTHDC1 (YTH N6-methyladenosine RNA binding protein C1)
- PPP1R12A (protein phosphatase 1 regulatory subunit 12A)
- FKBP10 (FKBP prolyl isomerase 10)
- EIF5AL1 (eukaryotic translation initiation factor 5A like 1)
- ILF3 (interleukin enhancer binding factor 3)
- SEC61A1 (SEC61 translocon subunit alpha 1)
- AFDN (afadin, adherens junction formation factor)
- ZBTB10 (zinc finger and BTB domain containing 10)

Decreased expression (100):
SYT1, LSAMP, PTPRD, VCL, NALF1, RBMS3, MEIS2, TLE4, ZSWIM6, EXT1, LINGO2, PRKCA, ZNF804A, TOP2A, MED13, CENPF, BCAS3, HNRNPA2B1, HSP90B1, GREM2, RNF213, HSPA5, PLPP1, TCF7L2, TPST1,
GLCCI1, HNRNPC, LGR5, SLIT2, CPED1, NREP, UNC5C, THSD4, NCAM2, DNM3, MAPK10, KLHL13, ATRX, RPTOR, TPM4, PTPRK, CACNA2D1, CUX1, ADGRB3, PDE10A, TRIB2, LPP, CHD9, ATXN1, PBX1,
STAT1, PDZRN3, EXOC4, DDX1, BPTF, LUC7L3, ROBO2, TENM4, SIK2, KDM3A, ZBTB20, LCORL, TENT5A, PDE4D, PCDH9, ASH1L, MBNL2, TAS2R14, FRMD4A, GOLGB1, ANKS1B, SDK1, TTC17, TPM1, ZC3H11A,
HIVEP2, PTEN, CADM2, DYRK1A, AUTS2, HMBOX1, INTS6, DST, STK38L, TOX, RPS6, ARID5B, PCBP2, KCNIP4, MKI67, PIK3C2G, CADM1, CACNB2, DACH2, EGR1, SLC38A2, KCNT2, VMP1, RAD51B, SLC8A1

Gene set: Dexamethasone_CHP-212
Dexamethasone perturbation in CHP-212 cell line (Tahoe Therapeutics)
